Organism: Homo sapiens
Source: Enrichr library LINCS L1000 Chem Pert
Set type: genes differentially expressed after treatment with a drug or compound
Resource: https://clue.io/

Up-regulated or higher (124):
ADRA2A, CDKN2A, PIGF, APOE, AMDHD2, CA12, GNL3L, GGA2, MEIS3P1, CNKSR1, CPNE6, ARID1A, KATNA1, MAP2K2, SRCAP, NCR3, IGFBP2, LEPR, MXI1, NEU2, GHR, LASP1, PNP, RAB3GAP2, CLPX,
ATP6AP2, ZWINT, ANKMY1, TMEM97, PPP4C, SMC1A, NPY, GADD45A, GTF2E2, EDA, NPM1, DSTNP2, ZNF91, ADH5, PIN1P1, SLC5A6, ARHGAP33, ZWILCH, MIS18A, CORO1A, GTF2F1, COPS7B, DR1, COL1A1, NSUN6,
APOA1, KCNJ1, ADAM18, TCP11L1, EPB41L1, HSPH1, ACOX1, KCNK10, CHRD, NPAS2, TCP10L3, NR0B1, NUSAP1, DNMT3L, APMAP, CA5BP1, WWC2, AP1G2, VCAM1, ZNF813, HIGD1B, NFKB2, FAS, AKR1C2, ATOSB,
ECEL1, GUCY1B1, ANXA2, KLHL35, GRK6, CD58, ZSWIM8, ATAD2, IGHM, ZNF586, CD40, FBXL12, IGFBP1, ACRV1, RTN3, ITGB4, CTDSP1, NBR1, MYDGF, GNB5, RENBP, CRLF3, ALDH3A2, MT1G, CYP2E1,
DPM3, CDK10, XPNPEP2, CLDN18, BCL2A1, NPAS1, NRG1, KCTD14, ZNF355P, CCND2, OGFOD3, GOLGA1, OCM2, MTMR7, MELK, CBFA2T2, ZNF816, FZR1, ATP6V0A2, REX1BD, NOTCH1, SHTN1, ALDH1B1, CACNA1D

Down-regulated or lower (133):
- ABHD6 (abhydrolase domain containing 6, acylglycerol lipase)
- ACSBG1 (acyl-CoA synthetase bubblegum family member 1)
- ACTB (actin beta)
- ACTR5 (actin related protein 5)
- ADAM5 (ADAM metallopeptidase domain 5 (pseudogene))
- ADCY1 (adenylate cyclase 1)
- ADD3 (adducin 3)
- AGER (advanced glycosylation end-product specific receptor)
- AGRN (agrin)
- AKR1C1 (aldo-keto reductase family 1 member C1)
- AKT3 (AKT serine/threonine kinase 3)
- ALDH9A1 (aldehyde dehydrogenase 9 family member A1)
- ALDOA (aldolase, fructose-bisphosphate A)
- ALX3 (ALX homeobox 3)
- AMACR (alpha-methylacyl-CoA racemase)
- AMH (anti-Mullerian hormone)
- ANKRD12 (ankyrin repeat domain 12)
- ASB8 (ankyrin repeat and SOCS box containing 8)
- ASIC2 (acid sensing ion channel subunit 2)
- ATP2A3 (ATPase sarcoplasmic/endoplasmic reticulum Ca2+ transporting 3)
- ATP6V0A4 (ATPase H+ transporting V0 subunit a4)
- ATP6V1A (ATPase H+ transporting V1 subunit A)
- BBIP1 (BBSome interacting protein 1)
- BHLHE40 (basic helix-loop-helix family member e40)
- BLCAP (BLCAP apoptosis inducing factor)
- BMP5 (bone morphogenetic protein 5)
- C2CD2 (C2 calcium dependent domain containing 2)
- CCDC33 (coiled-coil domain containing 33)
- CCDC40 (coiled-coil domain 40 molecular ruler complex subunit)
- CCL18 (C-C motif chemokine ligand 18)
- CCL19 (C-C motif chemokine ligand 19)
- CCL5 (C-C motif chemokine ligand 5)
- CD47 (CD47 molecule)
- CDC16 (cell division cycle 16)
- CDC42EP4 (CDC42 effector protein 4)
- CDK5RAP3 (CDK5 regulatory subunit associated protein 3)
- CDKL5 (cyclin dependent kinase like 5)
- CENPA (centromere protein A)
- CES3 (carboxylesterase 3)
- CHCHD7 (coiled-coil-helix-coiled-coil-helix domain containing 7)
- CHIC2 (cysteine rich hydrophobic domain 2)
- CHL1 (cell adhesion molecule L1 like)
- CLEC1B (C-type lectin domain family 1 member B)
- CLOCK (clock circadian regulator)
- CNOT7 (CCR4-NOT transcription complex subunit 7)
- COL4A3 (collagen type IV alpha 3 chain)
- COMMD4 (COMM domain containing 4)
- COMMD8 (COMM domain containing 8)
- CRYGB (crystallin gamma B)
- CYP1A1 (cytochrome P450 family 1 subfamily A member 1)
- DAXX (death domain associated protein)
- DBP (D-box binding PAR bZIP transcription factor)
- DCP1A (decapping mRNA 1A)
- DDOST (dolichyl-diphosphooligosaccharide--protein glycosyltransferase non-catalytic subunit)
- DDR1 (discoidin domain receptor tyrosine kinase 1)
- DDX43 (DEAD-box helicase 43)
- DEGS1 (delta 4-desaturase, sphingolipid 1)
- DENR (density regulated re-initiation and release factor)
- DFFB (DNA fragmentation factor subunit beta)
- DOK2 (docking protein 2)
- DPF2 (double PHD fingers 2)
- DPP4 (dipeptidyl peptidase 4)
- DUSP3 (dual specificity phosphatase 3)
- DUSP4 (dual specificity phosphatase 4)
- EIF1 (eukaryotic translation initiation factor 1)
- ELF4 (E74 like ETS transcription factor 4)
- ENOPH1 (enolase-phosphatase 1)
- ENTPD1 (ectonucleoside triphosphate diphosphohydrolase 1)
- EPRS1 (glutamyl-prolyl-tRNA synthetase 1)
- FBLN1 (fibulin 1)
- FBLN2 (fibulin 2)
- FBN1 (fibrillin 1)
- FLJ11292
- FRZB (frizzled related protein)
- GABRG2 (gamma-aminobutyric acid type A receptor subunit gamma2)
- GABRR2 (gamma-aminobutyric acid type A receptor subunit rho2)
- GATA2 (GATA binding protein 2)
- GATA3 (GATA binding protein 3)
- GFI1B (growth factor independent 1B transcriptional repressor)
- GLOD4 (glyoxalase domain containing 4)
- GMIP (GEM interacting protein)
- GPATCH3 (G-patch domain containing 3)
- GPD2 (glycerol-3-phosphate dehydrogenase 2)
- GPR161 (G protein-coupled receptor 161)
- GRK3 (G protein-coupled receptor kinase 3)
- GTF2A1 (general transcription factor IIA subunit 1)
- GUCY1A2 (guanylate cyclase 1 soluble subunit alpha 2)
- HGF (hepatocyte growth factor)
- HLA-DMA (major histocompatibility complex, class II, DM alpha)
- HLF (HLF transcription factor, PAR bZIP family member)
- HLTF (helicase like transcription factor)
- IFT122 (intraflagellar transport 122)
- IKBKB (inhibitor of nuclear factor kappa B kinase subunit beta)
- ILK (integrin linked kinase)
- KIAA0509
- KYAT3 (kynurenine aminotransferase 3)
- LINC00574 (long independently transcribed non-coding RNA 574)
- LINC00652 (long independently transcribed non-coding RNA 652)
- LINC01565 (long independently transcribed non-coding RNA 1565)
- LYRM1 (LYR motif containing 1)
- MMP2 (matrix metallopeptidase 2)
- MTCL1 (microtubule crosslinking factor 1)
- MVB12B (multivesicular body subunit 12B)
- MYL9 (myosin light chain 9)
- NIPSNAP1 (nipsnap homolog 1)
- NUDT21 (nudix hydrolase 21)
- NUP133 (nucleoporin 133)
- OXCT1 (3-oxoacid CoA-transferase 1)
- PLK1 (polo like kinase 1)
- POLR1HASP (POLR1H antisense, pseudogene)
- SH3BP5 (SH3 domain binding protein 5)
- SINHCAF (SIN3-HDAC complex associated factor)
- SLC25A16 (solute carrier family 25 member 16)
- SOX11 (SRY-box transcription factor 11)
- STAT5B (signal transducer and activator of transcription 5B)
- TCERG1 (transcription elongation regulator 1)
- TIMM17B (translocase of inner mitochondrial membrane 17B)
- TJAP1 (tight junction associated protein 1)
- TMCO1 (transmembrane and coiled-coil domains 1)
- TOP2A (DNA topoisomerase II alpha)
- TRAM2 (translocation associated membrane protein 2)
- UBE2L6 (ubiquitin conjugating enzyme E2 L6)
- UBE3C (ubiquitin protein ligase E3C)
- ZNF839 (zinc finger protein 839)
- ZNF84 (zinc finger protein 84)
- ZNF93 (zinc finger protein 93)
- ZNHIT1 (zinc finger HIT-type containing 1)
- ZNRF4 (zinc and ring finger 4)
- ZP2 (zona pellucida glycoprotein 2)
- ZPBP (zona pellucida binding protein)
- ZRSR2 (zinc finger CCCH-type, RNA binding motif and serine/arginine rich 2)
- ZZEF1 (zinc finger ZZ-type and EF-hand domain containing 1)
- ZZZ3 (zinc finger ZZ-type containing 3)

Gene list: CPC020 PC3 24H-trichostatin a-10.0
